# CPC006 PC3 6H-piplartine-10.0

Organism: Homo sapiens
Source: Enrichr library LINCS L1000 Chem Pert
Set type: genes differentially expressed after treatment with a drug or compound
Resource: https://clue.io/

Up-regulated or higher (135):
- HSPH1 (heat shock protein family H (Hsp110) member 1)
- SLC30A10 (solute carrier family 30 member 10)
- CCKBR (cholecystokinin B receptor)
- AP2S1 (adaptor related protein complex 2 subunit sigma 1)
- NREP (neuronal regeneration related protein)
- CCL25 (C-C motif chemokine ligand 25)
- NOTCH1 (notch receptor 1)
- IGSF9B (immunoglobulin superfamily member 9B)
- IFI44L (interferon induced protein 44 like)
- RITA1 (RBPJ interacting and tubulin associated 1)
- IFNA14 (interferon alpha 14)
- ZNF586 (zinc finger protein 586)
- P4HA2 (prolyl 4-hydroxylase subunit alpha 2)
- ARHGAP12 (Rho GTPase activating protein 12)
- ISYNA1 (inositol-3-phosphate synthase 1)
- CBLL1 (Cbl proto-oncogene like 1)
- BSPRY (B-box and SPRY domain containing)
- PTMA (prothymosin alpha)
- DVL1 (dishevelled segment polarity protein 1)
- TM9SF1 (transmembrane 9 superfamily member 1)
- HSP90B1 (heat shock protein 90 beta family member 1)
- PHGDH (phosphoglycerate dehydrogenase)
- ZNF329 (zinc finger protein 329)
- ITGB3 (integrin subunit beta 3)
- BBX (BBX high mobility group box domain containing)
- FLJ42627 (uncharacterized LOC645644)
- ODR4 (odr-4 GPCR localization factor homolog)
- JAK1 (Janus kinase 1)
- PLSCR2 (phospholipid scramblase 2)
- KDM4A (lysine demethylase 4A)
- DCLK1 (doublecortin like kinase 1)
- ANGEL2 (angel homolog 2)
- KERA (keratocan)
- CLOCK (clock circadian regulator)
- PAGR1 (PAXIP1 associated glutamate rich protein 1)
- IVD (isovaleryl-CoA dehydrogenase)
- AKAP8L (A-kinase anchoring protein 8 like)
- NPM1 (nucleophosmin 1)
- UBE2C (ubiquitin conjugating enzyme E2 C)
- NPHP4 (nephrocystin 4)
- IDH3B (isocitrate dehydrogenase (NAD(+)) 3 non-catalytic subunit beta)
- NRXN2 (neurexin 2)
- REEP4 (receptor accessory protein 4)
- AKAP13 (A-kinase anchoring protein 13)
- SFRP1 (secreted frizzled related protein 1)
- ITPR1 (inositol 1,4,5-trisphosphate receptor type 1)
- WASHC4 (WASH complex subunit 4)
- GRIK1 (glutamate ionotropic receptor kainate type subunit 1)
- GYG2 (glycogenin 2)
- CALCRL (calcitonin receptor like receptor)
- MARS1 (methionyl-tRNA synthetase 1)
- PPP1R14B (protein phosphatase 1 regulatory inhibitor subunit 14B)
- KRT6A (keratin 6A)
- GNRHR (gonadotropin releasing hormone receptor)
- C5 (complement C5)
- CEP104 (centrosomal protein 104)
- FOSL2 (FOS like 2, AP-1 transcription factor subunit)
- TJAP1 (tight junction associated protein 1)
- AP1S1 (adaptor related protein complex 1 subunit sigma 1)
- ENTREP3 (endosomal transmembrane epsin interactor 3)
- POLD4 (DNA polymerase delta 4, accessory subunit)
- TG (thyroglobulin)
- NPEPL1 (aminopeptidase like 1)
- ZNF10 (zinc finger protein 10)
- IGHM (immunoglobulin heavy constant mu)
- IGFBP1 (insulin like growth factor binding protein 1)
- NPM3 (nucleophosmin/nucleoplasmin 3)
- CALM3 (calmodulin 3)
- ALOX15 (arachidonate 15-lipoxygenase)
- RFX1 (regulatory factor X1)
- KCND3 (potassium voltage-gated channel subfamily D member 3)
- RGS9 (regulator of G protein signaling 9)
- APOOL (apolipoprotein O like)
- CENPC (centromere protein C)
- AASS (aminoadipate-semialdehyde synthase)
- LAP3 (leucine aminopeptidase 3)
- TAF1A (TATA-box binding protein associated factor, RNA polymerase I subunit A)
- WSB2 (WD repeat and SOCS box containing 2)
- HNF4G (hepatocyte nuclear factor 4 gamma)
- PTK2B (protein tyrosine kinase 2 beta)
- C11orf71 (chromosome 11 open reading frame 71)
- ARMC1 (armadillo repeat containing 1)
- TGM2 (transglutaminase 2)
- WNT7A (Wnt family member 7A)
- ADH5 (alcohol dehydrogenase 5 (class III), chi polypeptide)
- BRD3OS (BRD3 opposite strand)
- PHACTR1 (phosphatase and actin regulator 1)
- ICAM2 (intercellular adhesion molecule 2)
- TMEM97 (transmembrane protein 97)
- CLEC16A (C-type lectin domain containing 16A)
- ABR (ABR activator of RhoGEF and GTPase)
- CAPN10 (calpain 10)
- EPS8L1 (EPS8 signaling adaptor L1)
- RNF34 (ring finger protein 34)
- LMX1B (LIM homeobox transcription factor 1 beta)
- RFPL2 (ret finger protein like 2)
- CD44 (CD44 molecule (IN blood group))
- CEBPZ (CCAAT enhancer binding protein zeta)
- H4C3 (H4 clustered histone 3)
- PODXL (podocalyxin like)
- EPOR (erythropoietin receptor)
- MELK (maternal embryonic leucine zipper kinase)
- TADA3 (transcriptional adaptor 3)
- SLC27A3 (solute carrier family 27 member 3)
- JUN (Jun proto-oncogene, AP-1 transcription factor subunit)
- KIAA0319 (KIAA0319)
- APOE (apolipoprotein E)
- RAD50 (RAD50 double strand break repair protein)
- PPP3CA (protein phosphatase 3 catalytic subunit alpha)
- CDHR1 (cadherin related family member 1)
- FOXC2 (forkhead box C2)
- OGT (O-linked N-acetylglucosamine (GlcNAc) transferase)
- NRIP3 (nuclear receptor interacting protein 3)
- TAF4 (TATA-box binding protein associated factor 4)
- LAPTM5 (lysosomal protein transmembrane 5)
- CNOT8 (CCR4-NOT transcription complex subunit 8)
- MNAT1 (MNAT1 component of CDK activating kinase)
- PRCP (prolylcarboxypeptidase)
- PKLR (pyruvate kinase L/R)
- RPA1 (replication protein A1)
- XK (X-linked Kx blood group antigen, Kell and VPS13A binding protein)
- DNMT1 (DNA methyltransferase 1)
- RREB1 (ras responsive element binding protein 1)
- WASHC3 (WASH complex subunit 3)
- BAX (BCL2 associated X, apoptosis regulator)
- DICER1 (dicer 1, ribonuclease III)
- KCNQ2 (potassium voltage-gated channel subfamily Q member 2)
- FBXO9 (F-box protein 9)
- CCND2 (cyclin D2)
- ATP6V0A1 (ATPase H+ transporting V0 subunit a1)
- IDUA (alpha-L-iduronidase)
- TBC1D1 (TBC1 domain family member 1)
- AKAP9 (A-kinase anchoring protein 9)
- GOSR1 (golgi SNAP receptor complex member 1)
- CCDC59 (coiled-coil domain containing 59)

Down-regulated or lower (120):
- ACSBG1 (acyl-CoA synthetase bubblegum family member 1)
- ALX3 (ALX homeobox 3)
- AMACR (alpha-methylacyl-CoA racemase)
- AQP1 (aquaporin 1 (Colton blood group))
- ARF1 (ARF GTPase 1)
- ARHGAP35 (Rho GTPase activating protein 35)
- ARTN (artemin)
- ASAP3 (ArfGAP with SH3 domain, ankyrin repeat and PH domain 3)
- ASMT (acetylserotonin O-methyltransferase)
- ATF1 (activating transcription factor 1)
- ATF5 (activating transcription factor 5)
- ATP2B1 (ATPase plasma membrane Ca2+ transporting 1)
- ATXN10 (ataxin 10)
- AURKA (aurora kinase A)
- B2M (beta-2-microglobulin)
- B4GALT4 (beta-1,4-galactosyltransferase 4)
- BAHCC1 (BAH domain and coiled-coil containing 1)
- BHLHE40 (basic helix-loop-helix family member e40)
- BMP7 (bone morphogenetic protein 7)
- BNIP3L (BCL2 interacting protein 3 like)
- BRF2 (BRF2 general transcription factor IIIB subunit)
- C2 (complement C2)
- CA5B (carbonic anhydrase 5B)
- CALM1 (calmodulin 1)
- CARD10 (caspase recruitment domain family member 10)
- CARMIL1 (capping protein regulator and myosin 1 linker 1)
- CASP10 (caspase 10)
- CCDC121 (coiled-coil domain containing 121)
- CCDC33 (coiled-coil domain containing 33)
- CCDC40 (coiled-coil domain 40 molecular ruler complex subunit)
- CCL5 (C-C motif chemokine ligand 5)
- CCN2 (cellular communication network factor 2)
- CDK5RAP3 (CDK5 regulatory subunit associated protein 3)
- CDKN2D (cyclin dependent kinase inhibitor 2D)
- CENPM (centromere protein M)
- CEP72 (centrosomal protein 72)
- CHMP1B (charged multivesicular body protein 1B)
- CHN2 (chimerin 2)
- CHRNG (cholinergic receptor nicotinic gamma subunit)
- CISD1 (CDGSH iron sulfur domain 1)
- CLDN7 (claudin 7)
- CNPY2 (canopy FGF signaling regulator 2)
- COPB2 (coat protein complex I subunit beta 2)
- CPNE6 (copine 6)
- CREB1 (cAMP responsive element binding protein 1)
- CSNK2A1 (casein kinase 2 alpha 1)
- CSPG4 (chondroitin sulfate proteoglycan 4)
- CTNND1 (catenin delta 1)
- CTTN (cortactin)
- CYP17A1 (cytochrome P450 family 17 subfamily A member 1)
- DAXX (death domain associated protein)
- DCAF6 (DDB1 and CUL4 associated factor 6)
- DCLK2 (doublecortin like kinase 2)
- DCP1A (decapping mRNA 1A)
- DCPS (decapping enzyme, scavenger)
- DDX3X (DEAD-box helicase 3 X-linked)
- DENR (density regulated re-initiation and release factor)
- DHRS2 (dehydrogenase/reductase 2)
- DHX35 (DEAH-box helicase 35)
- DIP2C (DIP2 acetate--CoA ligase C (putative))
- DUSP3 (dual specificity phosphatase 3)
- EHMT1 (euchromatic histone lysine methyltransferase 1)
- EIF1AX (eukaryotic translation initiation factor 1A X-linked)
- ENOX1 (ecto-NOX disulfide-thiol exchanger 1)
- EPB41L2 (erythrocyte membrane protein band 4.1 like 2)
- EPHA3 (EPH receptor A3)
- ERG (ETS transcription factor ERG)
- ESRRG (estrogen related receptor gamma)
- EVC (EvC ciliary complex subunit 1)
- EYA2 (EYA transcriptional coactivator and phosphatase 2)
- FAIM (Fas apoptotic inhibitory molecule)
- FAM149B1 (family with sequence similarity 149 member B1)
- FBXW10B (F-box and WD repeat domain containing 10B)
- FCGBP (Fc gamma binding protein)
- FDFT1 (farnesyl-diphosphate farnesyltransferase 1)
- FHL1 (four and a half LIM domains 1)
- FMO2 (flavin containing dimethylaniline monoxygenase 2)
- FXYD6 (FXYD domain containing ion transport regulator 6)
- FXYD7 (FXYD domain containing ion transport regulator 7)
- FZD1 (frizzled class receptor 1)
- GABRP (gamma-aminobutyric acid type A receptor subunit pi)
- GAP43 (growth associated protein 43)
- GAR1 (GAR1 ribonucleoprotein)
- GGA2 (golgi associated, gamma adaptin ear containing, ARF binding protein 2)
- GINS3 (GINS complex subunit 3)
- GNAS (GNAS complex locus)
- GRM1 (glutamate metabotropic receptor 1)
- HCN2 (hyperpolarization activated cyclic nucleotide gated potassium and sodium channel 2)
- HGF (hepatocyte growth factor)
- HLA-DMA (major histocompatibility complex, class II, DM alpha)
- HNRNPH3 (heterogeneous nuclear ribonucleoprotein H3)
- HPCAL4 (hippocalcin like 4)
- HS6ST1 (heparan sulfate 6-O-sulfotransferase 1)
- INTS3 (integrator complex subunit 3)
- IPO13 (importin 13)
- KIF14 (kinesin family member 14)
- LINC01565 (long independently transcribed non-coding RNA 1565)
- LIPA (lipase A, lysosomal acid type)
- MAPKAPK2 (MAPK activated protein kinase 2)
- MRPL19 (mitochondrial ribosomal protein L19)
- MTERF3 (mitochondrial transcription termination factor 3)
- NALF2 (NALCN channel auxiliary factor 2)
- NPRL2 (NPR2 like, GATOR1 complex subunit)
- NRAS (NRAS proto-oncogene, GTPase)
- NUS1P3 (NUS1 pseudogene 3)
- OPLAH (5-oxoprolinase, ATP-hydrolysing)
- PCM1 (pericentriolar material 1)
- PHKB (phosphorylase kinase regulatory subunit beta)
- PRR7 (proline rich 7, synaptic)
- PTPRK (protein tyrosine phosphatase receptor type K)
- RAC2 (Rac family small GTPase 2)
- RECK (reversion inducing cysteine rich protein with kazal motifs)
- RUVBL1 (RuvB like AAA ATPase 1)
- SESN1 (sestrin 1)
- SH3BP5 (SH3 domain binding protein 5)
- SMNDC1 (survival motor neuron domain containing 1)
- SPAG7 (sperm associated antigen 7)
- STAT5B (signal transducer and activator of transcription 5B)
- TBC1D31 (TBC1 domain family member 31)
- ZNF821 (zinc finger protein 821)
